Gene set: CRCGN012_HEPG2_24H:B14
Species: Homo sapiens
Database: Harmonizome dataset Carcinogenome Chemical Perturbation Carcinogenicity Signatures
Description: 4'-(chloroacetyl)acetanilide 20.1 um perturbation at 24 h in HEPG2 (Carcinogenome)
Set type: small molecule perturbation
Association: gene-small molecule perturbation associations by differential expression of gene following small molecule perturbation
Measurement: gene expression by L1000 assay

Increased expression (19):
CXCR4, TATDN2, CSK, INTS3, NUDT9, CHN1, JADE2, MAPKAPK5, INPP4B, C2CD2, EPHA3, CHEK2, XPNPEP1, NOL3, E2F2, EVL, SQOR, PRKCH, GPER1

Decreased expression (19):
DHRS7, SLC7A5, DNM1L, NT5DC2, VAT1, MAP7, OXA1L, HMGCS1, MAPK13, CCNB1, THAP11, NRIP1, NGRN, PLK1, TWF2, BIRC2, ZMIZ1, CTNND1, DDIT4
